Organism: Homo sapiens
Source: ChEA3 benchmark signatures
Content: genes that go up after a single transcription factor is knocked out, knocked down or overexpressed (GEO study)

Genes (348):
RBBP7, EIF5, SC5D, DENR, UQCRB, HSPH1, DUSP14, TUBA1C, PAIP2, ARHGAP42, TOMM5, CLIC1, PTRH2, SSBP3, PDCD10, GAGE12C, PKM, MAP1B, AATF, LUZP6, KLHL15, UQCR10, SHCBP1, ZNG1A, COX7A2,
RCN2, PSMA4, NDUFS6, ALYREF, HSP90AA1, ARL6IP5, CKAP4, TEX2, PDIA6, SALL1, KPNA2, NPC2, UHMK1, DNAJA1, SRP14, PSMA7, IMPA1, PSMC2, SSR1, RAN, ATP6V1E1, PRPF40A, TIMP3, COL11A1, PSMC1,
RD3, FOXO6, POLR2G, RPL26L1, RO60, ASNSD1, STARD3NL, HAT1, TUBA1A, PSMB3, BOLA3, ZWINT, BTBD1, PSMB4, PRKCI, HSPA4, GAGE8, PRXL2A, GPN3, BTBD3, TXNRD1, SOD1, BZW1, SH3GL2, PSMB5,
FEZ2, RASD1, LIMA1, RAP2A, MCC, DYNC1I2, DEGS1, UQCRFS1, ATP5MK, KTN1, TMBIM4, CPE, GPM6B, MAGED1, TMEM126A, CA2, LAPTM4A, CD63, RTN3, EPS8, ARPC1A, HSP90B1, PSMD1, TIMM8B, PTP4A2,
SMAD9, NUSAP1, EYA2, ATP5ME, NCOA3, SON, RTN4, PDCL3P4, AMOTL2, UFC1, DAP3, PEBP1, TXNDC12, GPM6A, COX6A1, TPR, DBI, GTF2H2, TXNDC5, RPLP0P6, EIF1AX, ADD3, SRP9, MLLT11, MRFAP1,
ARL6IP1, NANOS1, EPRS1, VCP, CTNNAL1, CAPZA1, NPTX1, HIF1A, SPCS2P4, H2BC12, IRF2BPL, YTHDF2, NEFH, RPS29, CDIPT, SSB, LSM14A, PTPN11, TM9SF2, SET, BUB1B, PRKAR1A, ANXA5, XRCC5, TTC3,
PSMD14, GOLPH3, COX6B1, SNHG6, FSD1L, ZNG1F, TPX2, RARS1, CBX1, KLF10, MOB4, ID1, GMNN, SDCBP, ITGAV, BMPR1A, SNX3, ITM2C, NELL2, TMSB10, CTAG1A, CDK1, PTMAP5, PNPT1, FAU,
PTRHD1, ANAPC11, IMPG1, WSB2, BLCAP, DSTN, TRAPPC8, NCOA4, RPS6KA3, TXNIP, RPL36AL, PARK7, CHN2, MAD2L1, NEUROD1, ZNF664, CTSV, NR3C1, RRM2, SLC12A2, RS1, TPRKB, ARL5A, AMER2, USP1,
PNRC1, CALM2, TMX2, CT45A3, DAD1, ISCU, FLVCR1, TMED2, GLCE, MAB21L1, RPS14P3, RCN1, SLC7A7, NDUFA13, PCLAF, DYNLT1, CT45A1, GPC6, NGRN, TRAK2, PFN2, ARPC3, H3-3B, CCT6A, NUP37,
PGRMC1, MYL6, HMGB1, SELENOW, PTMA, POP5, ANAPC5, PPP1CC, SETP4, ROBO1, JPT1, GAGE12I, CKS1B, MAPK6, NDUFC2, NOP10, PSMD11, MALAT1, PSMC5, RACGAP1, DYNLT3, ZBTB18, POMP, LYPLA1, RBMXL1,
GTF3C6, HACD3, TSPAN13, HADHB, NUDT19, SLIRP, PPIB, SRSF9, NDUFA12, CTAG2, GSKIP, RPL6, FZD7, CCDC47, PRMT6, ST13, TMEM14B, RFK, ACTR3, NXN, KRAS, SMIM15, MYL4, CADM1, ARMC1,
WWP1, MEIS2, ALDH2, KPNB1, SYT1, RALA, MTFR1, ERC2, MAPK1IP1L, COPB1, MMADHC, CKS2, PWP1, RB1CC1, ADNP2, WSB1, MRPS23, SSR4, EIF2B1, B2M, GAGE12E, CDKN2C, TOB1, IDH1, CDK2AP1,
TUBB2B, ATP1B1, EPAS1, HIGD1A, PRDX6, COX6C, GNB1, SOX7, UBA2, NRIP1, EMC4, TRIAP1, ODC1, PPP2CB, STAG2, GPI, ZCCHC8, TMEM263, ID3, RNF11, TMEM50B, TOMM7, HSPA1B, SELENOK, TDG,
URI1, NOL11, VPS29, EIF4G2, CACYBP, GAGE1, TOP2A, VBP1, MAGEA1, DIABLO, DYNLL1, PBK, ITM2B, HES6, NETO2, TUBA4A, SLC25A3, PDE6H, PPTC7, ARHGEF9, PRPS2, ENC1, SLC35F5

Experiment: OTX2 SILENCING HUMAN GSE22875 CREEDSID GENE 163 UP
